# CPC014 PC3 24H-BRD-K39944607-10.0

Organism: Homo sapiens
Source: Enrichr library LINCS L1000 Chem Pert
Set type: genes differentially expressed after treatment with a drug or compound
Resource: https://clue.io/

Up-regulated or higher (140):
- INO80B (INO80 complex subunit B)
- ARIH1 (ariadne RBR E3 ubiquitin protein ligase 1)
- COX7A2 (cytochrome c oxidase subunit 7A2)
- TAOK2 (TAO kinase 2)
- BMP10 (bone morphogenetic protein 10)
- KIAA0509
- NRP1 (neuropilin 1)
- YRDC (yrdC N6-threonylcarbamoyltransferase domain containing)
- TCF12 (transcription factor 12)
- LINC00588 (long independently transcribed non-coding RNA 588)
- EPOR (erythropoietin receptor)
- PRAMEF12 (PRAME family member 12)
- CAP1 (cyclase associated actin cytoskeleton regulatory protein 1)
- KIF17 (kinesin family member 17)
- AVEN (apoptosis and caspase activation inhibitor)
- LY75 (lymphocyte antigen 75)
- IL11RA (interleukin 11 receptor subunit alpha)
- PATJ (PATJ crumbs cell polarity complex component)
- RASGRP2 (RAS guanyl releasing protein 2)
- ZNRF4 (zinc and ring finger 4)
- ENTREP3 (endosomal transmembrane epsin interactor 3)
- PRKG1 (protein kinase cGMP-dependent 1)
- AKAP5 (A-kinase anchoring protein 5)
- SMAD3 (SMAD family member 3)
- ECPAS (Ecm29 proteasome adaptor and scaffold)
- ZKSCAN4 (zinc finger with KRAB and SCAN domains 4)
- TAF6 (TATA-box binding protein associated factor 6)
- TAPBPL (TAP binding protein like)
- BEX4 (brain expressed X-linked 4)
- KLK3 (kallikrein related peptidase 3)
- DEFB1 (defensin beta 1)
- CD93 (CD93 molecule)
- TBC1D1 (TBC1 domain family member 1)
- EOLA1 (endothelium and lymphocyte associated ASCH domain 1)
- LOX (lysyl oxidase)
- IDUA (alpha-L-iduronidase)
- EI24 (EI24 autophagy associated transmembrane protein)
- KERA (keratocan)
- PPARG (peroxisome proliferator activated receptor gamma)
- NOX1 (NADPH oxidase 1)
- NSUN7 (NOP2/Sun RNA methyltransferase family member 7)
- ITCH (itchy E3 ubiquitin protein ligase)
- CLCNKB (chloride voltage-gated channel Kb)
- WASHC4 (WASH complex subunit 4)
- DMWD (DM1 locus, WD repeat containing)
- PRELP (proline and arginine rich end leucine rich repeat protein)
- EHD2 (EH domain containing 2)
- IGFBP1 (insulin like growth factor binding protein 1)
- ZZZ3 (zinc finger ZZ-type containing 3)
- COX7B (cytochrome c oxidase subunit 7B)
- OGT (O-linked N-acetylglucosamine (GlcNAc) transferase)
- HBB (hemoglobin subunit beta)
- HSPA1L (heat shock protein family A (Hsp70) member 1 like)
- NFIB (nuclear factor I B)
- PIGF (phosphatidylinositol glycan anchor biosynthesis class F)
- TCF3 (transcription factor 3)
- TNFAIP8 (TNF alpha induced protein 8)
- WFDC8 (WAP four-disulfide core domain 8)
- GM2A (ganglioside GM2 activator)
- TGFB1 (transforming growth factor beta 1)
- IFT74 (intraflagellar transport 74)
- PPP2R5B (protein phosphatase 2 regulatory subunit B'beta)
- PSEN2 (presenilin 2)
- C2CD3 (C2 domain containing 3 centriole elongation regulator)
- APLNR (apelin receptor)
- PRR14 (proline rich 14)
- IFT81 (intraflagellar transport 81)
- ICE1 (interactor of little elongation complex ELL subunit 1)
- NOS2 (nitric oxide synthase 2)
- GNAT1 (G protein subunit alpha transducin 1)
- PDPK1 (3-phosphoinositide dependent protein kinase 1)
- POU3F2 (POU class 3 homeobox 2)
- TRIM13 (tripartite motif containing 13)
- IL12A (interleukin 12A)
- KDM4A (lysine demethylase 4A)
- FAM53B (family with sequence similarity 53 member B)
- ITGA2 (integrin subunit alpha 2)
- ITIH4 (inter-alpha-trypsin inhibitor heavy chain 4)
- PAX4 (paired box 4)
- DHX15 (DEAH-box helicase 15)
- SULT1E1 (sulfotransferase family 1E member 1)
- MZF1 (myeloid zinc finger 1)
- TOR1AIP1 (torsin 1A interacting protein 1)
- HUS1 (HUS1 checkpoint clamp component)
- OPRPN (opiorphin prepropeptide)
- ZNF451 (zinc finger protein 451)
- OASL (2'-5'-oligoadenylate synthetase like)
- CADM4 (cell adhesion molecule 4)
- NAP1L1 (nucleosome assembly protein 1 like 1)
- SLC14A2 (solute carrier family 14 member 2)
- PPP1CB (protein phosphatase 1 catalytic subunit beta)
- PAX8 (paired box 8)
- NPAS2 (neuronal PAS domain protein 2)
- PPFIBP2 (PPFIB scaffold protein 2)
- TJAP1 (tight junction associated protein 1)
- SRCAP (Snf2 related CREBBP activator protein)
- ZNF10 (zinc finger protein 10)
- ZP2 (zona pellucida glycoprotein 2)
- APOE (apolipoprotein E)
- KCND3 (potassium voltage-gated channel subfamily D member 3)
- PTPRB (protein tyrosine phosphatase receptor type B)
- GAR1 (GAR1 ribonucleoprotein)
- DCAF11 (DDB1 and CUL4 associated factor 11)
- NR2E3 (nuclear receptor subfamily 2 group E member 3)
- LAMA1 (laminin subunit alpha 1)
- ZZEF1 (zinc finger ZZ-type and EF-hand domain containing 1)
- TGM2 (transglutaminase 2)
- NRXN3 (neurexin 3)
- GRIK1 (glutamate ionotropic receptor kainate type subunit 1)
- RAB3GAP2 (RAB3 GTPase activating non-catalytic protein subunit 2)
- LOC100507619
- MARS1 (methionyl-tRNA synthetase 1)
- TNPO2 (transportin 2)
- KRAS (KRas proto-oncogene, GTPase)
- NEU2 (neuraminidase 2)
- COCH (cochlin)
- MOCS2 (molybdenum cofactor synthesis 2)
- NRIP3 (nuclear receptor interacting protein 3)
- IKZF4 (IKAROS family zinc finger 4)
- LAMP2 (lysosome associated membrane protein 2)
- SYNRG (synergin gamma)
- IDH3B (isocitrate dehydrogenase (NAD(+)) 3 non-catalytic subunit beta)
- PPIA (peptidylprolyl isomerase A)
- BHLHE40 (basic helix-loop-helix family member e40)
- NPR2 (natriuretic peptide receptor 2)
- IPO13 (importin 13)
- NPAS1 (neuronal PAS domain protein 1)
- ACKR4 (atypical chemokine receptor 4)
- KIR3DX1 (killer cell immunoglobulin like receptor, three Ig domains X1 (pseudogene))
- HUNK (hormonally up-regulated Neu-associated kinase)
- TM4SF1 (transmembrane 4 L six family member 1)
- KIF15 (kinesin family member 15)
- TM6SF1 (transmembrane 6 superfamily member 1)
- PUS7L (pseudouridine synthase 7 like)
- ATP8B2 (ATPase phospholipid transporting 8B2)
- ZNF407 (zinc finger protein 407)
- COL4A3 (collagen type IV alpha 3 chain)
- ZNF839 (zinc finger protein 839)
- ATP2B1 (ATPase plasma membrane Ca2+ transporting 1)
- RPS20 (ribosomal protein S20)

Down-regulated or lower (127):
- HEBP1 (heme binding protein 1)
- ETS2 (ETS proto-oncogene 2, transcription factor)
- KLHL21 (kelch like family member 21)
- TPD52L2 (TPD52 like 2)
- DHRS2 (dehydrogenase/reductase 2)
- ABHD2 (abhydrolase domain containing 2, acylglycerol lipase)
- FCMR (Fc mu receptor)
- HAND2 (heart and neural crest derivatives expressed 2)
- HIKESHI (heat shock protein nuclear import factor hikeshi)
- ATRN (attractin)
- PUM2 (pumilio RNA binding family member 2)
- GSTA4 (glutathione S-transferase alpha 4)
- DDOST (dolichyl-diphosphooligosaccharide--protein glycosyltransferase non-catalytic subunit)
- FGFR1 (fibroblast growth factor receptor 1)
- GFER (growth factor, augmenter of liver regeneration)
- RPS6KA1 (ribosomal protein S6 kinase A1)
- PSMD2 (proteasome 26S subunit ubiquitin receptor, non-ATPase 2)
- EED (embryonic ectoderm development)
- EML3 (EMAP like 3)
- CTRB2 (chymotrypsinogen B2)
- PYGL (glycogen phosphorylase L)
- TFDP1 (transcription factor Dp-1)
- CCL7 (C-C motif chemokine ligand 7)
- ARID5B (AT-rich interaction domain 5B)
- ELF5 (E74 like ETS transcription factor 5)
- HRK (harakiri, BCL2 interacting protein)
- DSG2 (desmoglein 2)
- ATPAF2 (ATP synthase mitochondrial F1 complex assembly factor 2)
- JMJD6 (jumonji domain containing 6, arginine demethylase and lysine hydroxylase)
- BIN1 (bridging integrator 1)
- ASB1 (ankyrin repeat and SOCS box containing 1)
- BMI1 (BMI1 proto-oncogene, polycomb ring finger)
- TP53 (tumor protein p53)
- ZMYM2 (zinc finger MYM-type containing 2)
- ARHGAP25 (Rho GTPase activating protein 25)
- KIAA0753 (KIAA0753)
- ASS1 (argininosuccinate synthase 1)
- APBB2 (amyloid beta precursor protein binding family B member 2)
- BBS1 (Bardet-Biedl syndrome 1)
- ATXN7L1 (ataxin 7 like 1)
- CLEC4M (C-type lectin domain family 4 member M)
- H1-6 (H1.6 linker histone, cluster member)
- GFI1B (growth factor independent 1B transcriptional repressor)
- QTMAN (queuosine-tRNA mannosyltransferase)
- GNPDA1 (glucosamine-6-phosphate deaminase 1)
- ARIH2 (ariadne RBR E3 ubiquitin protein ligase 2)
- AMZ2 (archaelysin family metallopeptidase 2)
- ARPP19 (cAMP regulated phosphoprotein 19)
- CCNF (cyclin F)
- FZD4 (frizzled class receptor 4)
- FERMT2 (FERM domain containing kindlin 2)
- HOXA5 (homeobox A5)
- SNHG20 (small nucleolar RNA host gene 20)
- CTSD (cathepsin D)
- CAPRIN2 (caprin family member 2)
- CENPM (centromere protein M)
- PRR7 (proline rich 7, synaptic)
- HK3 (hexokinase 3)
- NFKB2 (nuclear factor kappa B subunit 2)
- RETREG1 (reticulophagy regulator 1)
- ANTKMT (adenine nucleotide translocase lysine methyltransferase)
- UFM1 (ubiquitin fold modifier 1)
- ZNF586 (zinc finger protein 586)
- BAIAP2 (BAR/IMD domain containing adaptor protein 2)
- B3GALT1 (beta-1,3-galactosyltransferase 1)
- FCAR (Fc alpha receptor)
- APOC1 (apolipoprotein C1)
- COASY (Coenzyme A synthase)
- HPRT1 (hypoxanthine phosphoribosyltransferase 1)
- ETV4 (ETS variant transcription factor 4)
- FZD1 (frizzled class receptor 1)
- CALD1 (caldesmon 1)
- FABP7 (fatty acid binding protein 7)
- FOXJ3 (forkhead box J3)
- RFNG (RFNG O-fucosylpeptide 3-beta-N-acetylglucosaminyltransferase)
- ARNT (aryl hydrocarbon receptor nuclear translocator)
- ARSL (arylsulfatase L)
- ATP8B4 (ATPase phospholipid transporting 8B4 (putative))
- ASIC4 (acid sensing ion channel subunit family member 4)
- CENPC (centromere protein C)
- TNFRSF21 (TNF receptor superfamily member 21)
- SKP1 (S-phase kinase associated protein 1)
- OXCT1 (3-oxoacid CoA-transferase 1)
- HLF (HLF transcription factor, PAR bZIP family member)
- PLOD3 (procollagen-lysine,2-oxoglutarate 5-dioxygenase 3)
- AP1M2 (adaptor related protein complex 1 subunit mu 2)
- ACTB (actin beta)
- CARD10 (caspase recruitment domain family member 10)
- CDC34 (cell division cycle 34, ubiquitin conjugating enzyme)
- HOXD10 (homeobox D10)
- MAP4K4 (mitogen-activated protein kinase kinase kinase kinase 4)
- CHIC2 (cysteine rich hydrophobic domain 2)
- CCDC81 (coiled-coil domain containing 81)
- DOK4 (docking protein 4)
- AURKA (aurora kinase A)
- CD86 (CD86 molecule)
- CLDN7 (claudin 7)
- DNM3 (dynamin 3)
- AKT3 (AKT serine/threonine kinase 3)
- PPP2R5D (protein phosphatase 2 regulatory subunit B'delta)
- DDR1 (discoidin domain receptor tyrosine kinase 1)
- IFNA2 (interferon alpha 2)
- BCR (BCR activator of RhoGEF and GTPase)
- DDX19A (DEAD-box helicase 19A)
- CD84 (CD84 molecule)
- CHMP6 (charged multivesicular body protein 6)
- ZC2HC1C (zinc finger C2HC-type containing 1C)
- HLTF (helicase like transcription factor)
- EPRS1 (glutamyl-prolyl-tRNA synthetase 1)
- SH3BP5 (SH3 domain binding protein 5)
- STAT5B (signal transducer and activator of transcription 5B)
- CDKN2A (cyclin dependent kinase inhibitor 2A)
- NRAS (NRAS proto-oncogene, GTPase)
- CCL18 (C-C motif chemokine ligand 18)
- ESRRA (estrogen related receptor alpha)
- GRB10 (growth factor receptor bound protein 10)
- DIABLO (diablo IAP-binding mitochondrial protein)
- CXCR4 (C-X-C motif chemokine receptor 4)
- HADHB (hydroxyacyl-CoA dehydrogenase trifunctional multienzyme complex subunit beta)
- CALML5 (calmodulin like 5)
- C2CD2 (C2 calcium dependent domain containing 2)
- GPATCH4 (G-patch domain containing 4 (gene/pseudogene))
- DEGS1 (delta 4-desaturase, sphingolipid 1)
- DNAJC4 (DnaJ heat shock protein family (Hsp40) member C4)
- AKR1C1 (aldo-keto reductase family 1 member C1)
- AQP1 (aquaporin 1 (Colton blood group))
- FGFR2 (fibroblast growth factor receptor 2)
